# BRD-K85119730_-666_A375_6.0_h_10.0_um

Organism: Homo sapiens
Source: Harmonizome dataset LINCS L1000 CMAP Signatures of Differentially Expressed Genes for Small Molecules
Set type: small molecule perturbation
Association: gene-small molecule associations by differential expression of gene following small molecule perturbation
Measurement: gene expression by L1000 assay

Increased expression (26):
- ABLIM1 (actin binding LIM protein 1)
- ADO (2-aminoethanethiol dioxygenase)
- ALDH3A2 (aldehyde dehydrogenase 3 family member A2)
- BCL6 (BCL6 transcription repressor)
- CCL5 (C-C motif chemokine ligand 5)
- CD36 (CD36 molecule (CD36 blood group))
- CEBPD (CCAAT enhancer binding protein delta)
- CITED2 (Cbp/p300 interacting transactivator with ED-rich tail 2)
- CSTA (cystatin A)
- EFEMP1 (EGF-like fibulin extracellular matrix protein 1)
- FABP5 (fatty acid binding protein 5)
- HOPX (HOP homeobox)
- IFITM1 (interferon induced transmembrane protein 1)
- IFITM2 (interferon induced transmembrane protein 2)
- IFITM3 (interferon induced transmembrane protein 3)
- LIPG (lipase G, endothelial type)
- MYOF (myoferlin)
- NR2F1 (nuclear receptor subfamily 2 group F member 1)
- PLCB1 (phospholipase C beta 1)
- PRF1 (perforin 1)
- RBP1 (retinol binding protein 1)
- S100A8 (S100 calcium binding protein A8)
- SLAMF1 (signaling lymphocytic activation molecule family member 1)
- SOX11 (SRY-box transcription factor 11)
- SPINK2 (serine peptidase inhibitor Kazal type 2)
- TCF7L2 (transcription factor 7 like 2)

Decreased expression (23):
SLC20A1, LXN, GREM1, TBL1XR1, CPE, SDC1, ITM2C, ACP5, MMP9, MAN1A1, 1060P11.3, MECOM, ATP6V0B, COL8A2, UQCRH, SH3BGRL, ALOX5, INSR, TBC1D9, TUBA4A, CKS2, CXCL14, TSPYL5
